BRD-K25305749
Homo sapiens, Harmonizome dataset LINCS L1000 CMAP Chemical Perturbation Consensus Signatures

Set type: small molecule perturbation
Association: gene-small molecule associations by differential expression of gene following small molecule perturbation
Measurement: gene expression by L1000 assay

Increased expression (237):
PJA1, MATN3, ABCA11P, CRIP1, NXPE3, IL26, CD177, KRT37, JUN, SLC30A10, GP5, INTS3, THNSL1, C3orf52, ZNF493, ZNF639, SEC61A2, GRWD1, SNRPB, DHRS7B, UTS2, LYPD3, TRH, ZNF236, TBXA2R,
STON1, OMD, SYTL2, TRMT9B, ABHD14A, GPX7, PSPH, ANKRD1, TMC7, FZD1, WDR43, ZNF423, LSM2, LAMA3, BEND5, STXBP2, HK2, SOX15, ERCC8, TRMT61A, KLF12, ZNF197, DDX52, ZNF132, CLIC3,
EXOG, PPP3CC, SOCS5, DCAF17, UPK3A, CRACDL, SLC35F2, PPP3CA, USP46, ASPSCR1, MAGEB3, STOML1, ALDH1A3, C12orf43, WDR1, BYSL, CAVIN3, UBL4A, ERGIC3, PI3, NABP1, TRAPPC2L, RABEPK, CPLX2, LAIR2,
KAZALD1, PRELID3A, NR2F6, C11orf21, PRMT5, EIF4E, ADGRF1, ADAMTS2, GZMH, GUF1, MBD5, RBL1, TNFRSF12A, PDCD2, UPK2, PAPPA2, B3GALNT1, PFAS, SRR, ANXA11, ADAMTSL2, ATF1, CD244, EPCAM, NUDT4,
TGFB1I1, KCNC2, SLC25A12, PLSCR3, SHB, MRGBP, PGLS, GFER, RPL23AP7, DKK1, MCF2L2, SLC2A1, SMAGP, MAP1LC3C, EVA1B, FNDC8, TCL1A, PLA2G10, QTMAN, DSE, NOP14, RASAL2, OR7E14P, IBSP, LINC00472,
R3HCC1, MFAP2, GRSF1, KCNJ15, BDKRB1, MAPK13, CD160, ATG101, PROC, MTAP, MPDU1, HDDC2, HIGD1B, ACOX3, GPALPP1, AIPL1, KRT10, GKN1, FBXO2, ZNF593, TMEM208, CPLANE1, CRISPLD2, ADGRA3, C1orf56,
MAGEC2, GLT8D2, CDH22, CHMP6, ANAPC13, PLAAT2, SLPI, RPS27A, LY6D, MCTS1, TGFBI, PRF1, BCAS1, TMEM165, NCR1, AP5S1, PKD1L1-AS1, METTL1, ICAM2, HERC3, FABP3, PHYH, BMP2, GPR135, ENTPD3,
C3orf18, H2AJ, PYGO1, ANO10, THPO, INSL5, PIH1D1, SATB2, EOGT, TBKBP1, SLC35F5, CYP7A1, PCDH8, COMMD4, RHOD, OR2F2, DMC1, CCNJL, KRT6A, NECAB3, HS3ST1, KERA, OR2B2, SOCS7, ZNF157,
UXS1, OR2H2, CCDC92, STEEP1, DYNC2LI1, HCN2, NME8, FARSA, STK24, C9orf40, RRP15, MAP4K3, CDH9, FZD5, KRT16, KLRC3, STK39, VEGFC, TSR1, POLR3B, SLC25A37, METTL2B, WSB2, ELAC1, NME4,
ATRAID, SMAD7, EGOT, HTR5A, CYREN, CENPX, DCTPP1, FBXO22, TIPIN, AKAP4, MED27, LOC100130331

Decreased expression (239):
HSP90B2P, ITGB5, STK25, CENPF, API5, IK, CLEC4M, DNAH6, SEC62, SDCBP, LUZP4, CBR1, BMX, SDC3, SUN1, KATNIP, CD4, ASPM, PRG3, CCR1, LRTM1, DCT, IGFBP5, NSUN5P1, TPX2,
ANKZF1, PPIG, EFHD1, CCDC28A, GOLGA8H, TPP1, ZNF451, NTS, SYF2, MS4A6A, NEK2, CEP55, NAGA, TROAP, TPR, EFCAB14, FOXN2, DNAI1, BCHE, ANKMY1, PUM1, RPGR, FARP2, SEMA3A, PAQR6,
KIDINS220, ILKAP, GLYR1, PRODH, CEP250, PASK, AMBRA1, NSUN5, HABP2, RAD54L2, DOK2, CENPE, PLA1A, DIAPH2, MYO6, IFNA21, MED1, PRDM13, ATP6AP2, PPME1, ZDHHC11, ANKHD1, TNFSF10, APOBEC1, RAD21,
C1orf105, FMR1, SEPTIN2, GSTA3, ADAMTS12, ERBB3, LRRC8D, FAM184A, NUP62, TFAP2A, SENP6, SPP2, RPS6KA6, CCT8, KIFC1, ZCCHC2, NBR1, CKAP5, EIF4A2, STX16, AKAP9, CAMKV, MC4R, IMMT, HJURP,
DNAH9, NUP214, SSB, MGP, MAN2B1, PRR14, CNOT6, PI4KA, HMGB1, CUL3, SRRM2, CD163, PIK3C2B, SIGLEC1, BMPR2, KCNIP1, ASIC3, KDM7A, SLCO2B1, GLS2, DRC4, SLC7A7, RANBP2, HIPK2, STX1A,
ZSWIM8, IGSF3, RESF1, BRD2, C6, PLCB4, DCAF7, OAZ2, CLEC1B, GPR137B, P2RX7, CCNL2, RNF139, ZNF75D, VPS39, ARHGAP25, MYL4, REPIN1, SETX, NAP1L1, MPL, SP100, SREBF2, C14orf132, FBXO38,
PSMD1, CAMK2B, SMAD5-AS1, PMEL, CCNP, PNISR, PCDH17, XAF1, ZNF862, NR0B1, WDR26, TBXT, BDH1, TECTA, SLC6A16, PEX1, GDF3, RC3H2, AADAC, GIGYF2, IFI16, MICAL3, LRRFIP1, GGCT, SUPT5H,
DYNC2H1, HNRNPA0, PSMC2, C2CD2L, SCUBE3, USP18, NCKAP1L, ANK3, RANBP9, LRRC8B, INPPL1, BRD4, SFRP1, HSPB3, MAPK8, NONO, CDC50A, SLC27A6, FNBP4, CCNI, TTN, BUB1, MCUB, CD14, HTATSF1,
CBX1, SGSM3, FOXI1, GPSM3, SLC38A1, CELSR1, PBX1, ARHGAP45, PPP1R7, APOE, WASF3, COLEC11, CSNK1A1, LONP2, CLEC2B, HDHD5, PLXND1, SYPL1, TK1, COBL, FNBP1, ARL6IP5, BTAF1, INA, GGA2,
TEX2, PTPRC, BRD8, LIG1, FGF23, TAT, TMEM176A, PRKAR1A, DENND1C, ENGASE, ZNF638, HAO1, TPD52, CHST4
